Gene list: CXADR
Species: Homo sapiens
Database: Harmonizome dataset LINCS L1000 CMAP CRISPR Knockout Consensus Signatures
Description: coxsackie virus and adenovirus receptor. The protein encoded by this gene is a type I membrane receptor for group B coxsackieviruses and subgroup C adenoviruses. Several transcript variants encoding different isoforms have been found for this gene. Pseudogenes of this gene are found on chromosomes 15, 18, and 21. [provided by RefSeq, May 2011] (NCBI Entrez Gene Database, 1525)
Link: https://ncbi.nlm.nih.gov/gene/1525
Set type: gene perturbation
Association: gene-gene associations by differential expression of gene A following perturbation of gene B
Measurement: gene expression by L1000 assay

Increased expression (249):
RPS4Y1, CHAC1, SRC, HSPB1, NUDT9, FLRT3, TFPI2, NME4, ALDH1A1, LGALS3BP, MAL, HSPB8, ATF3, GNG11, NPTX2, ANXA3, SNAP25, ME1, VLDLR, COG7, RARRES1, LCN2, FHL1, ADAMTS1, ABCG2,
ATP9A, ALDH1A3, POLR2D, LGALS13, SCNN1A, FXYD5, ATP6V1D, RETREG1, TGM2, KDM5D, CAV2, MSMB, FMO2, SELE, NEFH, ELF3, UPK1B, FZD6, GPX3, CPM, ACP3, MMP10, MUC4, MAGEA12, EMX2,
DNTT, MYH10, NEDD9, MET, NEBL, CRYAB, ASCL1, STXBP6, CNPY3, LAMP3, WASHC4, TCIM, NELL2, FBXO11, SELL, FAM13A, TMEM230, GALNT14, C7, EPB41L3, EIF1AY, NPR1, MGLL, CYP1B1, MED6,
CCNG1, GPRC5A, EIF5, ADAM10, HACD1, CHGB, ASRGL1, BCAT1, LXN, SCEL, PRKD1, CARMIL1, AP1S2, PTPRM, DCHS1, RSL1D1, MLF1, ADIPOQ, MVP, TAF10, IL6ST, MALL, TIMP4, ATF4, ATP6AP1,
LPAR6, LAMC1, MAGEA3, KCNJ15, TRHDE, MYO5A, SLC39A8, ITPA, CTSZ, OAS1, TMEM243, CXCL1, STK10, ASTN2, NRIP3, SAMHD1, GYPC, GATA6, DHRS3, IQCK, KL, ULK2, ITGB3, VNN1, ACADL,
COX4I1, ALDH3B1, NT5C2, CTTN, CASP10, ADA, L1CAM, IRS2, SERPINB8, GSTP1, RND1, FUT1, BDNF, FABP5, TFRC, IFI27, SLC17A6, SASH1, SLC1A1, KCNJ16, DIP2C, CD55, PIR, ZFAND5, CX3CL1,
PLIN3, LTA4H, CYP24A1, SOX10, PDZK1IP1, MYRF, ANXA1, FAR2, HEBP2, TNFAIP3, NRXN3, KLK2, DDX3Y, LZTS3, TSPYL5, CYP1A1, SLC38A2, NOX4, CLDN1, CXCL2, MRPL23, SLC31A1, DDX11, AKR1C2, NAV3,
MYOF, SCGB1A1, MPDZ, PKD2, PLLP, DUSP1, TMEM100, GDE1, TNNC1, AKAP12, UBE2NL, PAPPA, STMN2, JPT2, FOXE1, EFNA5, ATP6V0C, AKT3, PDZD2, WWC1, LCP1, RNASET2, HOXB7, METTL9, GALC,
POPDC3, TNFSF10, DDR2, BPGM, PRAME, CDH6, ZFP36, PLEKHO1, SNHG14, KRT81, HIGD2A, ADGRL2, CCL20, RGS1, HAVCR1, LDB3, DAPK1, ERP29, EIF2S2, OXA1L, FRMD4B, HIP1, TMEFF1, C3, RGS10,
PGD, IFIT1, PSAT1, PPP1R15A, ARHGAP6, PGAP6, TRIM16, DLST, GNAQ, GAPVD1, PCGF2, CHIT1, BMP6, CDKN1A, NFKBIA, CNN1, TP53I3, B4GALT5, ERBB3, ASS1, ZNF706, LAMB1, DHTKD1, GSPT1

Decreased expression (249):
BMP4, ADO, TXLNA, DNAJA3, SELENOP, SERPINA1, FGFR3, RNASE1, IGFBP5, KRAS, SPRED2, GREM1, FABP1, THY1, SPINK1, SOX9, MMP9, HEPH, ALB, ABHD6, HSD17B2, KRT19, TSPAN5, TFF3, TPSAB1,
CHI3L1, C1R, KRT23, SERPINI1, SLC39A14, FAM3C, NFATC3, TGFBI, MYBL1, KRT5, MAN2A1, DSP, CD209, SNAI2, SLC30A1, CLC, CP, GALNT10, TCF4, NUSAP1, PHLDA1, ELN, SERPINE2, FMOD, CNN3,
P4HA1, PRODH, ACSL5, SH3BGRL, NCAM1, CA2, S100A2, GOLIM4, AKR7A2, METRN, MARCKSL1, IL17RB, TPD52, NTRK2, FST, ASPN, TMEM158, EPHX1, MAF, VOPP1, DACH1, CRIP2, MT1X, PRKDC, CXCL14,
KRT6B, NDRG2, PAPSS1, JCHAIN, BGN, RAP2A, DACT1, PMP22, CASP2, ZG16, LTF, PHACTR2, CRABP1, CPA3, CHN1, CDC20, RRS1, OLFM4, STK26, HNRNPL, PTCH1, PKM, PLAU, SLC26A3, PDE4A,
RPS6KA5, PDLIM4, TNS3, TRIB2, TMEM45A, SUPV3L1, ITIH1, CST1, APOB, SPRY2, PEG3, S100A14, AKR7A3, F3, TMEM70, DNASE1L3, ENPP1, LPAR1, STEAP3, GGH, FSCN1, SERPINB5, COL6A2, TNKS, CRABP2,
EFHD1, APLP2, TTR, PTGS2, IL1RN, CRLF1, TNC, SLC20A1, PTMS, PPA2, EPHX2, CYRIB, PDPK1, GLUL, ACTN4, PLEK, CCND2, GALNT3, CCN3, RAB28, ENO2, TPST2, F13A1, ANXA5, MXI1,
COMP, NOTCH2, ADAM8, RCAN2, SLC16A1, KRT17, TCN1, RHOC, NAMPT, FCGBP, GRAMD4, APOBEC3G, HMGB3, GALNT1, CST4, SLC2A1, SNRNP40, COL14A1, ACKR3, ARB2A, APOA1, INHBB, MT1H, ADM, CST7,
PCSK6, SOWAHC, NBPF10, ADD3, MT1G, MKNK1, TIMM17B, PLIN2, PIK3R1, APOH, SIRT3, SIKE1, ITGB4, UAP1, VTCN1, GFAP, DUSP5, SDC4, SLC46A3, ID1, GJA1, CNOT4, LTBP1, MT1E, ABCA2,
KHK, PGAM1, OBSL1, DHRS11, AREG, CLU, KLF13, PDGFRA, PDGFRB, IFI30, PLXND1, MOSPD1, FCGR3B, ATP5ME, NPY1R, GCK, IGFBP4, CCL4, SLCO2B1, DKK4, FGL2, PFN2, HK2, HLA-DQA1, ZEB1,
SLC36A1, HBB, PLTP, PURA, LMNA, RIMS3, GATM, ANGPTL2, CPQ, DENND1B, NRGN, CLCA1, TRAPPC10, GSTA1, PDP1, DAAM2, RNF43, GOLPH3L, EMP3, MPHOSPH6, ACSL4, TTC38, CDH11, GSDMB
